Organism: Homo sapiens
Source: DSigDB
Evidence: expression signature from Connectivity Map microarrays

Down in MCF7 cells (17):
CFDP1, GINS4, GNL3L, LOC613037, NPIPB11, NPIPB3, NPIPB4, NPIPB5, POLR2J2, POLR2J3, POLR2J4, SKIL, TRMT2B, UPK3BL1, XRCC2, ZMYND8, ZNF652

Up in MCF7 cells (4):
- AP1S1 (adaptor related protein complex 1 subunit sigma 1)
- NPM3 (nucleophosmin/nucleoplasmin 3)
- MDM4 (MDM4 regulator of p53)
- SLC35E2A (solute carrier family 35 member E2A (pseudogene))

Down in PC3 cells (15):
- ABO (ABO, alpha 1-3-N-acetylgalactosaminyltransferase and alpha 1-3-galactosyltransferase)
- AKAP5 (A-kinase anchoring protein 5)
- BCL2L1 (BCL2 like 1)
- DSPP (dentin sialophosphoprotein)
- FGFR2 (fibroblast growth factor receptor 2)
- GABBR2 (gamma-aminobutyric acid type B receptor subunit 2)
- HMGA1 (high mobility group AT-hook 1)
- MAGI2 (membrane associated guanylate kinase, WW and PDZ domain containing 2)
- MAP2K7 (mitogen-activated protein kinase kinase 7)
- PRB1 (proline rich protein BstNI subfamily 1)
- PTGER3 (prostaglandin E receptor 3)
- PXN (paxillin)
- SPRR2B (small proline rich protein 2B)
- SSX1 (SSX family member 1)
- YWHAE (tyrosine 3-monooxygenase/tryptophan 5-monooxygenase activation protein epsilon)

Compound: lumicolchicine
